Organism: Homo sapiens
Source: Harmonizome dataset CM4AI KOLF21J CRISPRi Gene Perturbation Atlas
Set type: gene perturbation
Association: gene-gene perturbation associations by differential expression of gene A following perturbation of gene B
Measurement: gene expression by RNA-seq

Increased expression (277):
STKLD1, GPR78, TRIM77, KLRF1, MROH8, PGLYRP1, ANKRD1, OR10AG1, MC5R, LGSN, GPR22, HSD17B1, NOX3, HHAT, MAMDC4, BTNL8, PROKR2, UNC13C, PCDHB10, LILRB3, FAM43B, PSKH2, MESP2, RIPPLY2, TGM3,
GRIN3A, CISH, LRRC63, DNAAF8, TBX15, NME9, AIFM3, KCNJ1, SLC15A5, TRPC5OS, OPRL1, TBX18, AIPL1, GIP, SLC23A3, KNG1, SLC10A4, ZNF804B, SPAM1, NMUR2, BTC, MAGEA4, NCMAP, GRIN2C, SUSD2,
NUDT18, BIRC3, ABCG5, F7, CRIP1, UBA7, C1orf146, CACNG1, CORO6, C11orf87, TAS2R13, PTK6, KCNMB1, PCDH8, GPR26, SPINK13, ALPK2, SHD, SHE, GNAT3, VTN, CPNE8-AS1, XKRX, CMKLR1, MAGIX,
CSAG1, LTB, WDR93, IL16, LRRC71, PLEK2, LITAFD, IL1R1, PROZ, IQCF1, ZNF593OS, EZHIP, TMEM225B, H2BC3, ALPG, VSIR, OTOF, PNLIPRP2, PKD2L1, CEACAM8, SLC2A7, PLB1, SLC12A3, KLHL30, PCDHA7,
HDC, SRL, SBK2, GJA9, CCNG2, GJA3, GPR75, SIX2, HTR6, CATSPERH, CCDC17, C1QTNF2, RUNX3, MYH15, TLR4, NPNT, TMEM236, TMEM235, FCER2, CHRD, NXPE1, VIT, SLC6A4, ST8SIA4, BPIFB1,
IL12A, GRIN3B, RNF183, C17orf107, HCLS1, SERPINA5, P2RY13, DUSP26, SCARF1, PRSS51, MAPK15, SCNN1D, KMO, TF, UTS2R, SPATA9, KLK7, IFIH1, RAB5A, BAIAP3, ULK4, TNNI3K, ADAM7, LCN1, TIGD3,
GOLGA6B, WFDC6, KLF5, UBQLNL, HTR1E, ERICH6B, LRRC46, KCNK7, TRIM55, MAB21L1, TCEA3, KCNA6, MAB21L3, STMND1, ACKR2, TECRL, HSPA1L, ZNF319, CXorf58, ZPLD1, TEX29, PPP1R3A, ANXA8, GPRC5A, IL33,
FCER1G, RAB7B, OR4M2, OR52N2, UFSP1, UBAP1L, HIGD1B, GRM2, GPRC6A, IL21, IL26, TRPM2, KCNJ11, FGF12, GH2, IGSF10, POMT2, LY6G6D, MOG, FAM25A, KCNH4, GPR150, OR2H2, NOL3, PCDHAC2,
SERPINB3, PTPN7, NACAD, THAP10, SPIDR, FSTL1, BLTP3A, ADAM17, C9orf85, POLR3F, NANOGP8, SUDS3, FOXRED2, FAM217A, DEUP1, KCNH1, RAB3A, ATP2B4, SNX14, BDP1, PTPRA, MTLN, CCDC3, TCTN3, UAP1,
F2RL2, SSC5D, ITGA7, CCDC77, BRD1, ABRAXAS2, TENT4B, ZNF670, MCCC2, PRPF6, TRIM71, FYTTD1, ESPN, TANK, SMCR8, RAB25, TSPAN18, DYNC2H1, SHPRH, RPP38, SLC1A5, DNAH7, CELSR1, CRK, ZNF883,
SPTAN1, RFTN2, MNAT1, GPC2, S100A6, PIDD1, SYCE3, SYBU, CCDC68, MAN2A2, KCNRG, HSD17B2, MBNL2, MAGEL2, BICC1, GARS1, RAB5B, EIF3M, ATP5F1B, RARB, LRRC8D, CEP85L, TMEM260, ZDHHC23, WIPF2,
VCL, ERMARD

Decreased expression (128):
SLC35F6, VWA1, MAP6D1, C1R, SLC25A20, FBXO32, ZNF471, CNTFR, RPS21-DT, MYO3B, CDC20B, POU2F3, LIMS3, HNRNPA1L2, C16orf54, ZFP57, RBM17, LTC4S, ATP6V1B2, ZNF534, SFN, NGEF, WDR64, PTGR3, RNF128,
ITGAL, ENTPD3, SPRYD3, C9orf43, CCDC78, ADRA2B, TEKTIP1, GSDMA, OAZ3, GOLGA6L7, WDR44, CREBBP, ZBTB32, PLAT, POLM, MAIP1, NUCB2, GPR135, RPA3, DGKG, FRMD1, HBEGF, TSPEAR, LETM2, TMBIM1,
RAB23, WRAP73, CCDC33, TRIM58, XPO7, BCL2, MARCHF3, HADH, SULT1A2, RGS20, NOXO1, EEF1AKMT3, WDR31, HYLS1, HMG20B, TMEM81, OR3A2, NRL, ANO1, TOX2, RTL4, PCOLCE, CCT2, TMEM248, WNK1,
CCDC71L, RND1, NOP14, ATP6V1A, HMGB2, FBXO2, IL6ST, TRAPPC6B, SC5D, ZNF667, FAM3A, FARSB, ZDHHC16, ZFX, KCTD12, ARAP1, KIF20B, BAIAP2, FKBP2, HMGCR, LIPT2, MAT2A, TMED8, AGPAT1, ZNF682,
RRP7A, TMEM44, SLC7A7, LSM5, FSCN3, CYP51A1, ZYG11B, RBM7, ANXA4, RTL10, TEDC2, DCAF15, DLAT, C4orf51, ALX3, LIFR, PPM1K, RABGGTB, IMMT, TRMT1L, GRN, STEAP3, ST6GAL2, PKIA, NRBF2,
ZNF165, NUP62CL, PBDC1

Set: ATPAF2
ATP synthase mitochondrial F1 complex assembly factor 2. This gene encodes an assembly factor for the F(1) component of the mitochondrial ATP synthase. This protein binds specifically to the F1 alpha subunit and is thought to prevent this subunit from forming nonproductive homooligomers during enzyme assembly. This gene is located within the Smith-Magenis syndrome region on chromosome 17. An alternatively spliced transcript variant has been described, but its biological validity has not been determined. [provided by RefSeq, Jul 2008] (NCBI Entrez Gene Database, 91647)
